# Almonertinib (mesylate)_SW480

Organism: Homo sapiens
Source: Harmonizome dataset Tahoe Therapeutics Tahoe 100M Perturbation Atlas
Set type: drug perturbation
Association: gene-drug perturbation associations by differential expression of gene following drug perturbation
Measurement: gene expression by RNA-seq

Almonertinib (mesylate) perturbation in SW480 cell line (Tahoe Therapeutics)

Increased expression (100):
- HNRNPA1 (heterogeneous nuclear ribonucleoprotein A1)
- ROBO2 (roundabout guidance receptor 2)
- NAV2 (neuron navigator 2)
- PABPC1 (poly(A) binding protein cytoplasmic 1)
- PLEC (plectin)
- HMGA1 (high mobility group AT-hook 1)
- MYH9 (myosin heavy chain 9)
- ITGB4 (integrin subunit beta 4)
- RPL26 (ribosomal protein L26)
- HNRNPA2B1 (heterogeneous nuclear ribonucleoprotein A2/B1)
- RPL37A (ribosomal protein L37a)
- KRT8 (keratin 8)
- RPS12 (ribosomal protein S12)
- MSN (moesin)
- EEF1G (eukaryotic translation elongation factor 1 gamma)
- RPS3 (ribosomal protein S3)
- HDAC4 (histone deacetylase 4)
- CMIP (c-Maf inducing protein)
- RPL23 (ribosomal protein L23)
- PTPRN2 (protein tyrosine phosphatase receptor type N2)
- SFPQ (splicing factor proline and glutamine rich)
- EEF1A1 (eukaryotic translation elongation factor 1 alpha 1)
- SLC2A1 (solute carrier family 2 member 1)
- RPL13A (ribosomal protein L13a)
- ATXN1 (ataxin 1)
- EFNB2 (ephrin B2)
- ANO1 (anoctamin 1)
- ACTN4 (actinin alpha 4)
- FLNB (filamin B)
- AGAP1 (ArfGAP with GTPase domain, ankyrin repeat and PH domain 1)
- SLC2A3 (solute carrier family 2 member 3)
- KIZ (kizuna centrosomal protein)
- P4HB (prolyl 4-hydroxylase subunit beta)
- CDH13 (cadherin 13)
- ACTN1 (actinin alpha 1)
- MACF1 (microtubule actin crosslinking factor 1)
- RPS7 (ribosomal protein S7)
- YEATS2 (YEATS domain containing 2)
- RPL6 (ribosomal protein L6)
- SEPTIN9 (septin 9)
- MKI67 (marker of proliferation Ki-67)
- SERPINE1 (serpin family E member 1)
- IGFBP3 (insulin like growth factor binding protein 3)
- RPS8 (ribosomal protein S8)
- MCL1 (MCL1 apoptosis regulator, BCL2 family member)
- GNPDA1 (glucosamine-6-phosphate deaminase 1)
- NACA (nascent polypeptide associated complex subunit alpha)
- SPTBN1 (spectrin beta, non-erythrocytic 1)
- ZNF292 (zinc finger protein 292)
- SAMD4A (sterile alpha motif domain containing 4A)
- RPL7A (ribosomal protein L7a)
- RPL5 (ribosomal protein L5)
- SDK1 (sidekick cell adhesion molecule 1)
- ANLN (anillin, actin binding protein)
- RPL36A (ribosomal protein L36a)
- CD9 (CD9 molecule)
- NCOR2 (nuclear receptor corepressor 2)
- BACE2 (beta-secretase 2)
- FLNA (filamin A)
- STC2 (stanniocalcin 2)
- VASP (vasodilator stimulated phosphoprotein)
- TNS4 (tensin 4)
- MXD1 (MAX dimerization protein 1)
- LMNA (lamin A/C)
- KLC1 (kinesin light chain 1)
- IGF2 (insulin like growth factor 2)
- PPP1R15A (protein phosphatase 1 regulatory subunit 15A)
- SPTAN1 (spectrin alpha, non-erythrocytic 1)
- AFDN (afadin, adherens junction formation factor)
- TBC1D22A (TBC1 domain family member 22A)
- TPM3 (tropomyosin 3)
- RPL9 (ribosomal protein L9)
- RPLP2 (ribosomal protein lateral stalk subunit P2)
- FYN (FYN proto-oncogene, Src family tyrosine kinase)
- MGAT5 (alpha-1,6-mannosylglycoprotein 6-beta-N-acetylglucosaminyltransferase)
- RPH3AL (rabphilin 3A like (without C2 domains))
- RPL3 (ribosomal protein L3)
- PPFIBP1 (PPFIB scaffold protein 1)
- MPRIP (myosin phosphatase Rho interacting protein)
- IRS2 (insulin receptor substrate 2)
- ASAP2 (ArfGAP with SH3 domain, ankyrin repeat and PH domain 2)
- ITPR3 (inositol 1,4,5-trisphosphate receptor type 3)
- KTN1 (kinectin 1)
- SYNE3 (spectrin repeat containing nuclear envelope family member 3)
- LDHA (lactate dehydrogenase A)
- GBE1 (1,4-alpha-glucan branching enzyme 1)
- TAF1 (TATA-box binding protein associated factor 1)
- GANAB (glucosidase II alpha subunit)
- IGF2BP2 (insulin like growth factor 2 mRNA binding protein 2)
- PCBP2 (poly(rC) binding protein 2)
- RPL7 (ribosomal protein L7)
- CDK19 (cyclin dependent kinase 19)
- RPS29 (ribosomal protein S29)
- RPS13 (ribosomal protein S13)
- PFN1 (profilin 1)
- CEP250 (centrosomal protein 250)
- BRD4 (bromodomain containing 4)
- MINK1 (misshapen like kinase 1)
- WSB1 (WD repeat and SOCS box containing 1)
- ZBTB20 (zinc finger and BTB domain containing 20)

Decreased expression (100):
VCL, HSP90AA1, RPLP1, TMSB10, HSPA5, SYT1, RPS24, HSPD1, IARS1, YWHAZ, TOP2A, PTMA, HSP90B1, CDK6, RPLP0, SLC38A2, GAPDH, DLG1, CALM1, CCT4, AHNAK, FTL, LOC102724023, DDX17, MATR3,
PERP, VDAC1, HSP90AB1, RPL4, CBX3, SLC25A36, JMJD1C, ABLIM1, RPS4X, FNDC3A, ARL6IP1, NPM1, NPR2, ZMYM2, GPHN, GARS1, TUBB, GLG1, TCF12, RBM39, PTGES3, CD46, OXR1, ROCK2, MORF4L2,
SNTB1, RPS5, CCT6A, STAU1, TNPO1, XRCC5, RAD21, FAF1, PRKDC, EIF2AK1, ARHGAP5, UCHL3, TES, TUBA1B, VIM, GMDS, PNRC1, ZRANB2, HNRNPC, SCAF11, ARPC2, ANKRD17, IER3, ACTR2, FBXO11,
TMEM123, RPS6, PJA2, TARS1, PAFAH1B1, IPO7, BZW1, CBFB, GNAS, SENP5, TPT1, NUDT4, SLC38A1, SCD, ACSL4, CALM2, SEC31A, ARID4B, LOC112694756, RPL14, MIB1, AFTPH, TAS2R14, FOXP1, ITPR2
